Organism: Rattus norvegicus
Source: Enrichr library TG GATES 2020
Set type: genes differentially expressed in rat or human cells and tissues after a compound
Resource: https://toxico.nibiohn.go.jp/english/

Genes (685):
2610008E11Rikl, Abca8, Abcb10, Abcb11, Abcb1a, Abcc2, Abcc4, Abcc9, Abcd1, Ablim3, Abtb3, Acaca, Acat1, Dap, Acly, Acmsd, Acss2, Acyp2, Adamts1, Adamts9, Adipor2, Adk, Adora2b, Adra1b, Adss1,
Agmo, Agpat3, Ahctf1, Aig1, Ak4, Akr1b7, Akr1c1, Akr1c3, Alas2, Albfm1, Aldh18a1, Aldh1a1, Aldh1a7, Aldh1l1, Aldh1l2, Aldh5a1, Amacr, Amot, Amotl2, Angptl4, Ankh, Ano7, Anxa1, Apbb3, Apoa1,
Apoa4, Apol7a, Aqp7, Arb2a, Arhgap24, Arhgap32, Arhgef3, Arhgef37, Arl6ip1, Arpp19, Arrdc3, Arsa, Arsb, Asap2, Asns, Aspg, Asph, Atg16l2, Atosa, Atp11a, Atp1a1, Atp2a2, Atp8b1, Atrn, Atxn1l,
Atxn7l1, Avpr1a, Axin2, B4galt1, B4galt5, Bag3, Baiap2, Bcar3, Bche, Bcl6, Bhlha15, Bhlhe40, Bkgd, Bmf, Bmp5, Bnip3, Bpifb4, Bsg, Btg2, C1h11orf24, C2cd2, C4bpb, Ca3, Ca8, Cacnb2,
Cacybp, Cadm1, Cadps2, Cant1, Caprin2, Cars1, Casp6, Cav2, Cavin3, Ccdc117, Ccdc80, Ccn2, Cd164, Cd320, Cd46, Cdc50b, Cdc73, Cers2, Cers6, Cfl2, Cgref1, Chlsn, Cidec, Cinp, Cited2,
Cks1b, Clcn5, Cldn10, Cldn14, Clec11a, Clic4, Clpx, Clybl, Cmtm6, Cog2, Col14a1, Col1a1, Col1a2, Col3a1, Col5a2, Col6a3, Coq10a, Cpn1, Cpt1a, Crem, Cry1, Csrp1, Ctdspl, Ctr9, Cux2,
Cxcl12, Cxcl13, Cyb5b, Cyp17a1, Cyp2c22, Cyp2d4, Cyp3a9, Cyp4a1, Cyp4v3, Dab1, Dact2, Dapk1, Dapk2, Dcun1d4, Ddhd1, Dgkq, Dhcr7, Dhfr, Dipk2a, Dnaaf9, Dnajc5, Dpt, Dpy19l3, Dpyd, Dram1,
Dusp6, DYNLT1A, Ech1, Eef1akmt2, Efna1, Efna5, Egr1, Lbp, Ehhadh, Eif2ak4, Eif4ebp3, Elapor1, Elovl2, Elovl5, Elovl6, Eml4, Enc1, Enpp1, Entpd5, Epha3, Ephb6, Ergic1, Esm1, Esrrg, Etv6, Extl1,
Fabp7, Fads1, Fahd1, Fam117b, Fam222b, Fam3c, Fasn, Fbn1, Fbxo6, Fbxw7, Fer1l5, Fgf1, Fgf21, Fgl2, Fkbp5, Flvcr2, Foxa3, Foxn3, Foxq1, Fuca1, Fyb1, Fzd4, Fzd6, Fzr1, G0s2,
Gas5, Gata6, Gatm, Gbe1, Gcgr, Gck, Gckr, Gfra3, Gga2, Ghrl, Gldc, Gnat1, Gnat3, Got1, Gpat4, Gpatch4, Gpcpd1, Gphn, Gpr146, Grpel2, Gskip, Gss, Gsta3, Gulo, Gys2,
H19, Hao2, Hbb-b1, Hdac2, Hebp2, Herpud1, Hes6, Hey1, Hgd, Hgfac, Hhex, Hlcs, Hmgcs1, Hmox1, Hnrnpa1, Hnrnpa3, Homer1, Hook3, Hsd11b2, Hsd17b12, Hspa4l, Hspb8, Hsph1, Htatsf1, Htra1,
Hycc2, Hyls1, Ica1, Id1, Id2, Id3, Idi1, Ifi30, Ifitm3, Ifrd1, Igf2bp3, Igfbp1, Igfbp2, Igtp, Il1b, Il1rn, Il6r, Impdh2, Inhba, Inhbb, Inhbe, Inmt, Inpp5f, Insig2, Ints6l,
Ip6k2, Ipo11, Iqgap2, Irf2bp2, Irs2, Irs3, Islr, Itgae, Itpr2, Itsn2, Iyd, Izumo4, Jcad, Jun, Junb, Kat2b, Kbtbd2, Rerg, Kcnj8, Kiaa1671, KIS2, Klf2, Klf9, Klhl2, Kng2,
Kpna4, Krt10, Kynu, Lactb2, Lama2, Lamc2, Lamp2, Large1, Lcmt1, Lima1, Lipc, LOC100909675, LOC100912041, LOC100912202, LOC102547700, LOC102548205, LOC102549726, LOC102552369, LOC102554403, LOC102554796, LOC102555400, LOC501038, Lox, Loxl2, Lpgat1,
Lrp2, Lrp3, Lrrc42, Lurap1l, Lypla1, Lysmd2, Lyst, Mab21l3, Mapk9, Marcks, Masp2, Mbnl3, Mcm4, Mcpt1, Mdh1, Me1, Me3, Med9, Meox2, Mfge8, Mgat4b, Mgll, Mid1ip1, Midn, Mlxipl,
Mmgt1, Mmp2, Mov10, Mphosph10, Mt2, Mta1, Mterf2, Mtmr7, Mup4l1, MUP8, Myc, Naaa, Nab2, Nadk, Nampt, Nbea, Nceh1, Ncoa4, Ndc1, Ndrg2, Nectin3, Negr1, Neu2, Nfkbiz, Nhej1,
Nherf1, Nid2, Nlk, Nln, Nmd3, Nnmt, Nostrin, Nox4, Npw, Nr3c1, Nrep, Nt5dc1, Ntng1, Nufip1, Numb, Nupr1, Oaf, Oasl2, Obp3, Olr59, Onecut1, Omd, Osbpl11, Otub2, P2ry14,
P2ry2, P4ha2, Pabpc4, Palm2akap2, Papss2, Parp14, Parp9, Pcdh18, Pcsk5, Pctp, Pdgfrb, Pdk4, Pdzph1, Per2, Pex19, Pgm1, Pgpep1, Pgrmc2, Pheta1, Phkb, Phlda3, Phtf1, Pklr, Pkp2, Pla1a,
Pla2g12a, Plcb1, Plce1, Pld1, Plec, Plek2, Plin2, Plk2, Plpp3, Plxnb1, Pnpla3, Pold4, Polg, Rpa2, Ppan, Ppard, Ppfibp2, Ppia, Ppp1r3b, Ppp2r1b, Ppp2r5e, Prcd, Prcp, Prelp, Prodh1,
Proser1, Proser2, Prss32, Prtg, Psma7, Psmc6, Pstk, Ptgis, Ptgr2, Ptgr3, Ptpa, Ptprd, Ptprj, Ptprk, Ptprs, Pus7l, Qpct, Qtrt1, R3hdm2, Rab30, Rab32, Rab38, Rab8b, Rad23b, Rad52,
Rarb, Rasgef1b, Rb1, Rbfa, Rbfox2, Rbm4b, Rbms3, Rbp1, Rbp2, Rcan1, Rcbtb2, Rchy1, Rdh5, Reck, Reln, Rgs16, Rhbdf1, Rig1, Rmdn2, Rnase1l2, Rnd3, Rnf11l2, Rnf125, Rnf128, Rnf169,
Rnf19a, Rngtt, Robo2, Rpe, Rph3al, Rpp21, RPS4L, Rrbp1, Rtn4rl2, Rwdd3, S1pr1, Sbspon, Scap, Scarb1, Scd, Scly, SCPRO2, Sdc2, Secisbp2l, Serpina11, Serpina7, Serpinf2, Sez6, Sfmbt2, Sgcb,
Shank2, Shc1, Shmt2, Shtn1, Siah2, Sik2, Slc10a2, Slc13a4, Slc16a13, Slc17a4, Slc19a2, Slc20a1, Slc22a1, Slc22a25, Slc22a30, Slc22a8, Slc25a13, Slc25a21, Slc25a32, Slc25a33, Slc25a44, Slc25a48, Slc25a51l1, Slc26a1, Slc27a5,
Slc29a1, Slc34a2, Slc35a5, Slc35d2, Slc38a3, Slc39a4, Slc40a1, Slc46a1, Slc60a2a, Slc6a4, Slc9a6, Slco1a1, Slco1a6, Slco1b2, Smarca2, Smc2, Smim14, Smoc1, Snd1, Snx5, Socs5, Sorbs3, Xdh, Sorl1, Sox18,
Sox4, Sox7, Spag9, Spice1, Spon2, Spsb4, Sptbn2, Sqle, Ssx2ip, St13, Stac3, Stat1, Stat3, Steap3, Stx18, Sub1, Sult1c2a, Sult1e1, Svil, Syne2, Tbc1d14, Tbx3, Tcf21, Tead1, Tent4a,
Tent5c, Tfcp2, Tfpi, Tfrc, Thoc5, Thrsp, TIC1, Tiparp, Tkt, Tle1, Tmbim7, Tmcc3, Tmem106b, Tmem163, Tmem164, Tmem176a, Tmem64, Tmprss2, Tmt1b, Tnfrsf1b, Tom1, Tom1l2, Tp53rkb, Tppp, Trim24,
Trim36, Trim65, Trpm4, Tsc22d1, Tsc22d3, Tsc22d4, Tsr1, Ttc13, Ttll9, Ube2k, Ubl3, Ubtd2, Ugt2b34l1, Usp25, Usp6nl, Vim, Vma12, Vps26a, Wwox, Xbp1, Xiap, Xpnpep2, Xrcc6, Xylt2, Yeats4,
Zbtb20, Zfas1, Zfat, Zfp202, Zfp597, Zfp618, Zfp68, Zhx2, Zmiz2

Gene set: 14d PAN
